Organism: Homo sapiens
Source: Enrichr library RummaGEO DrugPerturbations 2025 (part 1 of 2)
Set type: genes differentially expressed after treatment with a drug or compound
Resource: https://rummageo.com/

Up-regulated or higher (1639):
A2M, A4GALT, AASDH, AASS, ABCA1, ABCA2, ABCA4, ABCA5, ABCA6, ABCA8, ABCA9, ABCC3, ABCC5, ABCD4, ABHD2, ABHD8, ABL1, ACAD10, ACADVL, ACKR4, ACO1, ACOX2, ACSF3, ACSL1, ACSS3,
ACTA2, ACVR2A, ACVRL1, ADAM22, ADAM33, ADAMTS10, ADAMTS12, ADAMTS2, ADAMTS4, ADAMTS7, ADAMTSL4, ADAR, ADARB1, ADCK2, ADCY6, ADD3, ADGRA2, ADGRB1, ADGRB3, ADGRL2, ADM, ADPRHL1, AEBP1, AFF2, AGPAT2,
AGPAT4, AGTRAP, AK3, AK4, AKAP13, AKAP17A, AKAP8L, AKR1C1, AKR1C2, ALDH1A1, ALDH1B1, ALDH3B2, ALG12, ALPK1, AMY2B, ANGPT1, ANGPTL4, ANKFY1, ANKRD1, ANKRD10, ANKRD13B, ANKRD18A, ANKRD35, ANKRD42, ANKRD50,
ANO3, ANO6, ANTXR1, AP2A1, AP4E1, APBA2, APBA3, APBB2, APCDD1, APOD, APOE, APOL1, APOL3, APP, APPL2, AQP9, ARAF, ARB2A, AREG, ARHGAP17, ARHGAP32, ARHGAP42, ARHGEF10, ARHGEF10L, ARHGEF11,
ARHGEF25, ARID1A, ARID1B, ARID5B, ARL2, ARL4D, ARL6, ARMC2, ARMC8, ARPIN-AP3S2, ARRDC2, ARRDC4, ARSA, ARSD, ASCC3, ASPA, ASPDH, ASS1, ASTN1, ATAD1, ATF7IP, ATG16L2, ATN1, ATOH8, ATP13A1,
ATP5F1D, ATP6AP2, ATP6V1B1, ATP8B4, ATRN, ATRX, ATXN1L, AUTS2, AXIN2, AZIN2, B2M, B3GAT3, B3GNT5, B4GALT1, B4GALT5, BABAM2, BACC1, BACE2, BAHCC1, BBS1, BBS5, BBX, BCAP29, BCL2L1, BCL2L2,
BCL3, BDH2, BDKRB1, BEND5, BEST1, BHLHE22, BICC1, BICD2, BICRA, BIRC2, BIRC3, BIVM, BLMH, BMP1, BMPER, BRD1, BRD10, BRD3, BRD4, BRINP1, BRINP2, BRIP1, BRSK1, BSG, BST2,
BTN3A1, BTN3A2, BTN3A3, C1GALT1, C1orf115, C1orf198, C1QTNF1, C1QTNF5, C1QTNF6, C1R, C1RL, C1S, C5orf15, C6orf89, C8orf33, CA12, CACNA1A, CACNA1C, CACNA1G, CALHM5, CAPN3, CARD6, CASK, CASP1, CASP10,
CASP7, CBX4, CCDC102A, CCDC126, CCDC14, CCDC169-SOHLH2, CCDC170, CCDC191, CCDC57, CCDC61, CCDC68, CCDC69, CCDC74B, CCL19, CCL2, CCL20, CCN2, CCN4, CCND2, CCND3, CCNL2, CCS, CD302, CD38, CD40,
CD5, CD70, CD74, CD82, CD83, CDC42EP4, CDK14, CDK5RAP2, CDK6, CDKL5, CDKN2B, CEBPB, CEMIP2, CEP126, CERCAM, CFAP69, CFAP70, CFB, CFH, CFLAR, CGNL1, CH25H, CHCHD10, CHD3, CHD6,
CHFR, CHI3L2, CHIC2, CHKB, CHMP4B, CHN1, CHPT1, CHRNB4, CHST10, CHST11, CHST15, CHST3, CHSY1, CHURC1, CILP2, CIMAP1B, CIMIP2A, CIMIP2B, CLASRP, CLEC11A, CLEC12A, CLEC3A, CLHC1, CLIC6, CLTCL1,
CLU, CMTM3, CNIH4, CNN2, CNOT12, CNOT3, CNTN1, CNTNAP1, COL15A1, COL16A1, COL18A1, COL23A1, COL26A1, COL27A1, COL3A1, COL4A4, COL4A5, COL5A1, COL5A3, COL6A1, COL6A2, COL8A2, COMMD6, COMP, COPS8,
COQ8B, CORIN, CORO7-PAM16, CP, CPE, CPEB4, CPM, CPNE4, CPO, CPPED1, CPQ, CPXM1, CPXM2, CRACDL, CRB3, CREB1, CREG1, CRISPLD2, CRMP1, CROCC, CRTAC1, CRTAP, CRTC1, CRTC2, CRYBG1,
CRYL1, CSAD, CSF1, CSGALNACT2, CST3, CTHRC1, CTSB, CTSD, CTSF, CTSH, CTSK, CTSO, CTSS, CUEDC2, CUX1, CXCL10, CXCL12, CXCL16, CYB5A, CYGB, CYP19A1, CYP26B1, CYP27A1, CYP7B1, DAAM2,
DCHS1, DCN, DCUN1D3, DDIT4, DDR2, DDX18, DDX41, DDX60, DDX60L, DEAF1, DEFB105A, DENND1A, DENND2A, DENND2B, DENND2D, DENND5A, DENND6A, DGKA, DGLUCY, DHFR2, DIAPH2, DIP2A, DIS3L2, DLL1, DLST,
DMWD, DMXL2, DNAI3, DNAI4, DNAJB1, DNAJB4, DNAJC3, DNAL4, DNM1, DNM2, DOCK4, DPEP1, DPM2, DPP4, DPP7, DPYSL5, DSCAM, DSE, DTNA, DTWD1, DTX3L, DTX4, DUSP10, DUSP4, DUSP5,
DVL1, DVL3, DYNC2H1, DZIP1, EBF4, ECH1, ECM1, ECM2, ECRG4, EDNRA, EEF1G, EFCAB7, EFEMP1, EFEMP2, EFNB1, EFS, EGFL6, EGR2, EIF2AK2, EIF3E, EIF4B, ELANE, ELL, ELOVL3, EMC10,
EMILIN1, EML3, EMP1, EMP2, ENC1, ENGASE, ENKD1, ENTPD1, ENTPD3, EOGT, EPB41L5, EPSTI1, ERAP1, ERAP2, ERLN, ERO1B, ESRRA, ESYT2, ETFDH, ETNK2, ETS1, ETV6, EVC, EVC2, FAAP100,
FABP4, FAM110B, FAM117A, FAM120B, FAM135A, FAM162A, FAM168A, FAM178B, FAM193B, FAM20A, FAM20C, FAM222B, FAM89A, FASN, FAT4, FBH1, FBLN1, FBLN2, FBLN7, FBRS, FBXO41, FBXO44, FCGRT, FCHSD2, FCSK,
FDXR, FEM1C, FER, FERMT2, FGD3, FGD4, FGF1, FGF7, FGFR1, FHIP1B, FIBIN, FILIP1L, FKBP10, FKBP5, FKBP7, FLT3LG, FMOD, FN1, FNBP1L, FNDC3B, FNDC4, FNTA, FOSL1, FOSL2, FOXC1,
FOXO1, FOXO3, FOXP2, FRAS1, FRMD4B, FSTL1, FSTL3, FUOM, FUT4, FUT9, FXYD1, FYN, FZD1, G6PC1, GAA, GABBR1, GALC, GALK1, GALNT11, GALT, GAS1, GAS6, GAS7, GASK1B, GBGT1,
GBP1, GBP2, GBP4, GCH1, GCNT1, GDE1, GDNF, GEMIN8, GFPT2, GGT7, GHDC, GIMAP2, GINM1, GJA1, GJD3, GK5, GLIS1, GLMN, GM2A, GMIP, GNAI1, GOLGA8A, GOLGA8K, GOLGA8M, GPATCH2L,
GPATCH8, GPBP1, GPHRA, GPM6B, GPNMB, GPR153, GPR176, GPR26, GPR65, GPX1, GRAMD1A, GRAMD2A, GRAMD2B, GRHPR, GRIA1, GRN, GSDMD, GSTK1, GSTM5, GSTT2B, GUCY1B1, GUK1, GUSB, GYS1, H2BK1,
H6PD, HCAR2, HDAC3, HDAC4, HDAC6, HDAC7, HDAC9, HDGFL3, HEBP1, HELZ2, HEPH, HERC5, HERC6, HERPUD2, HEXD, HGSNAT, HHIPL1, HIF1A, HIPK2, HIVEP2, HIVEP3, HLA-A, HLA-B, HLA-C, HLA-E,
HLA-F, HLTF, HMCN1, HMG20A, HMG20B, HNMT, HOXA3, HOXC12, HOXC13, HOXC9, HR, HS3ST3B1, HS3ST6, HS6ST1, HSD11B1L, HSD17B4, HSPA1A, HSPA1B, HSPG2, HTR2A, HTRA1, HTRA4, HUNK, HYCC1, ICOSLG,
ID2, ID3, IDH2, IDUA, IER3, IER5, IFI16, IFI35, IFI44, IFI44L, IFI6, IFIH1, IFITM1, IFITM3, IFNAR1, IFNAR2, IFNGR1, IFNGR2, IFT38, IFT57, IFT80, IGDCC4, IGF2, IGF2R, IGIP,
IGSF3, IGSF9, IL10RA, IL10RB, IL13RA1, IL15RA, IL16, IL18R1, IL19, IL1R1, IL1R2, IL32, IL34, IL6ST, IMPA2, INHBA, INHBB, INSL3, INTU, INVS, IP6K3, IPMK, IQCE, IQSEC1, IRAK2,
IRAK3, IRF2, IRF2BP1, IRF2BPL, IRF7, IRS1, IRS2, IRX1, IRX6, ISG15, ISG20, ISM1, IST1, ITGA1, ITGA10, ITGAV, ITGB5, ITGB6, ITGB8, ITM2B, ITPKB, ITPR1, ITPRIP, ITPRIPL1, ITPRIPL2,
ITSN1, IVD, JAG1, JAKMIP1, JAM2, JCAD, JCHAIN, JDP2, JPH2, JUND, KAT2A, KATNAL2, KCNAB3, KCND1, KCNH8, KCNN3, KDF1, KDM1A, KDM5D, KDR, KIAA0825, KIAA0930, KIAA1614, KIF13B, KIF26B,
KIF3B, KIF6, KIFC2, KIRREL1, KLF10, KLF11, KLF3, KLF7, KLHL17, KLHL23, KLHL5, KRABD3, KREMEN1, KRT1, KSR1, LACC1, LAMA2, LAMA4, LAMB1, LAMC1, LAMC3, LAP3, LARGE2, LATS1, LATS2,
LCAT, LCORL, LDLRAD3, LEPROT, LGALS3BP, LGALS9, LIAS, LLGL1, LMCD1, LMNB2, LMO4, LNX1, LOXL1, LOXL3, LPAR1, LPAR2, LRBA, LRFN3, LRIG1, LRP11, LRP5, LRRC3, LRRC32, LRRC75B, LRRK1,
LRRK2, LTBP3, LUZP1, LYNX1, LYST, LZTR1, LZTS1, MAB21L4, MAFB, MAML2, MAN1A1, MAN2B1, MAN2B2, MAN2C1, MAOA, MAOB, MAP1LC3A, MAP3K1, MAP3K10, MAP3K12, MAP3K13, MAP3K4, MAP3K8, MAP4K3, MAP4K4,
MAP7, MAPK14, MAPK8IP3, MAPK9, MAPKAPK2, MAPKBP1, MAPT, MARCHF10, MARK2, MASP1, MAST3, MAST4, MB21D2, MBD1, MBOAT4, MCC, MCL1, MCM9, MCPH1, MCTP1, MDFI, MDM2, MED15, MEDAG, MEF2B,
MEGF6, MEGF8, MELTF, METRN, METTL25, MFAP2, MFAP3L, MFSD12, MIA3, MIB2, MICALL2, MICOS10-NBL1, MIMS2, MINDY4, MKX, MLLT3, MLLT6, MMD, MMP12, MMP14, MMP15, MMP19, MN1, MOB1A, MOB3C,
MOGAT1, MOSMO, MPLKIP, MRAP, MRAS, MRC2, MRPL13, MRPL34, MRPS26, MSH3, MSI2, MSRB3, MSX2, MT1E, MT1M, MT1X, MTA1, MTRF1, MTX3, MUC15, MX1, MX2, MYC, MYCBP2, MYH10,
MYO1D, MYO1E, MYO3B, MYPOP, N4BP1, NAALAD2, NADSYN1, NAGS, NAPB, NAPEPLD, NAPRT, NAV2, NBPF26, NCK1, NCK2, NCOA3, NCOA7, NCOR2, NDN, NDRG1, NDRG2, NECTIN2, NEFL, NEFM, NEK6,
NEK9, NEO1, NFE2L3, NFIL3, NFKB1, NFKB2, NFKBIE, NFXL1, NICN1, NID1, NISCH, NLGN2, NLRC5, NLRP4, NNMT, NOP53, NOVA1, NOX4, NPAS2, NPHP1, NPHP4, NPL, NPR1, NPTX2, NRBP2,
NRCAM, NRIP2, NRP2, NRXN2, NSMF, NSUN6, NTN1, NUAK2, NUCB1, NUP42, OAS1, OAS2, OAS3, OASL, OBSL1, OCA2, OGFOD3, OLFM2, OLFML1, OLFML2A, OLFML2B, OPLAH, OPN3, OR1J4, OR1Q1,
OSBPL5, OSBPL8, OSCP1, OSMR, OTUD1, OTULINL, P4HA2, PACSIN3, PALM, PAPLN, PAPPA, PAPSS1, PARD6G, PARP10, PARP12, PARP14, PARP9, PARVA, PAXBP1, PBX1, PCBP3, PCED1A, PCGF5, PCMTD1, PCNX1,
PDGFD, PDGFRA, PDGFRB, PDLIM7, PDPN, PDS5A, PDZD4, PDZK1, PDZK1IP1, PDZRN3, PEDS1, PELI1, PER1, PEX19, PEX2, PEX5, PF4V1, PGAP3, PGAP6, PGF, PGGHG, PHC1, PHC2, PHF10, PHF11,
PHF21A, PHKA1, PHLDB1, PHLDB3, PHOSPHO2, PHPT1, PHYKPL, PIBF1, PID1, PIDD1, PIGC, PIGQ, PIGT, PIH1D1, PIK3C3, PIK3R2, PKD1, PKD2L2, PLA2G12A, PLA2G6, PLA2R1, PLCG1, PLCL2, PLD3, PLEKHA1,
PLEKHG2, PLEKHH3, PLEKHM2, PLEKHO2, PLIN2, PLPP3, PLPPR3, PLSCR1, PLSCR4, PLTP, PLXDC1, PLXDC2, PLXNB1, PLXNB2, PLXNC1, PLXND1, PMEPA1, PML, PMPCB, PNISR, PNLDC1, PODN, PODNL1, POGLUT2, POLH,
POLM, POLR3GL, POMGNT2, POPDC1, PORCN, POU2F3, PPAN-P2RY11, PPFIA1, PPFIBP2, PPIC, PPIL6, PPM1D, PPP1R12C, PPP2R2C, PPP3CA, PPP3CC, PPP4R4, PPT1, PRDM1, PRICKLE1, PRICKLE2, PRKCSH, PRKD1, PROC, PROS1,
PRRC2B, PSD4, PSKH1, PSMB10, PSMB8, PSMB9, PSME1, PTBP2, PTCHD4, PTDSS2, PTEN, PTGDS, PTGER4, PTGFRN, PTGIR, PTGIS, PTK7, PTN, PTPDC1, PTPMT1, PTPN11, PTPN12, PTPN2, PTPN5, PTPRD,
PTPRG, PTPRU, PURA, PURG, PWWP2A, PWWP3B, PXDN, PXYLP1, PYGO1, QKI, QPRT, QTMAN, R3HDM4, RAB11FIP2, RAB11FIP3, RAB13, RAB20, RAB25, RAB29, RAB31, RAB4A, RAB8B, RALGAPA1, RALGAPA2, RAMP1,
RAPGEF2, RAPH1, RASA3, RASL10B, RASL11B, RBL2, RBM5, RBMS1, RBPMS, RDH14, RDX, RELB, RESF1, RFLNA, RFTN2, RFX2, RFX7, RGCC, RGS14, RGS19, RGS3, RHOD, RHOH, RHOQ, RIN2,
RIPK3, RIPOR3, RMND5A, RNF144A, RNF157, RNF213, RNF217, RNF44, ROBO1, RORA, RPIA, RPL10A, RPL12, RPL13A, RPL17-C18orf32, RPL18, RPL18A, RPL21, RPL26, RPL27A, RPL28, RPL3, RPL31, RPL35A, RPL36,
RPL36A-HNRNPH2, RPL39, RPL4, RPL5, RPLP1, RPLP2, RPS10, RPS11, RPS12, RPS15A, RPS16, RPS17, RPS18, RPS19, RPS24, RPS25, RPS27, RPS3, RPS4X, RPS4Y1, RPS6, RPS6KA2, RPS9, RRAD, RRAS,
RRM2B, RSAD2, RSF1, RTBDN, RTN4RL2, RUFY1, RUNX1, RUNX2, S1PR2, SAA2-SAA4, SAA4, SALL2, SAMD1, SAMD4B, SAMD9L, SATB1, SATB2, SBF2, SBNO2, SCAF1, SCAF4, SCAPER, SCARA3, SCARB2, SCARF2,
SCD5, SCN11A, SCNN1D, SCO2, SDC3, SDCBP, SDCCAG8, SDK1, SEC14L2, SELENBP1, SELENOF, SELENOH, SELENOM, SELENON, SELENOW, SEMA3F, SENP6, SEPSECS, SEPTIN5, SEPTIN8, SERPINB9, SERPINE1, SERPINF1, SERPING1, SERPINH1,
SESTD1, SETD2, SF3A1, SFRP2, SFTPA2, SGCE, SGK1, SGSM2, SH2B1, SH3BGRL, SH3D19, SH3PXD2A, SH3PXD2B, SH3RF3, SHANK1, SHANK3, SHC2, SHC3, SHF, SHFL, SHISA9, SHISAL2A, SHOX, SHQ1, SHROOM4,
SIAE, SIPA1, SIRPA, SIX5, SKIL, SLAMF8, SLC12A4, SLC12A7, SLC12A9, SLC13A3, SLC15A1, SLC15A3, SLC16A7, SLC18B1, SLC19A2, SLC1A3, SLC22A17, SLC22A23, SLC24A3, SLC25A12, SLC25A25, SLC25A28, SLC25A36, SLC25A37, SLC25A6,
SLC26A6, SLC26A7, SLC27A1, SLC2A10, SLC2A5, SLC2A9, SLC30A1, SLC38A4, SLC39A1, SLC39A13, SLC39A14, SLC39A8, SLC44A1, SLC48A1, SLC49A3, SLC6A8, SLCO3A1, SLIT3, SMAD5, SMAD7, SMARCA2, SMARCD2, SMARCD3, SMC6, SMIM13,
SMIM3, SMIM44, SMOX, SMPD2, SMURF1, SNAI2, SNAPC4, SNCA, SNED1, SNRK, SNTB1, SOD2, SOD3, SORBS1, SORCS2, SORT1, SOX4, SP3, SP5, SPATA18, SPATS2, SPECC1, SPECC1L, SPG11, SPIDR,
SPIN2A, SPOCK1, SPPL2B, SPRY3, SPRYD3, SQOR, SRPX, SRPX2, SRRM2, SRRM3, SRSF11, SRSF4, ST3GAL4, ST6GAL1, ST6GALNAC4, ST8SIA1, STAC2, STAP2, STARD13, STARD5, STAT1, STAT3, STAT5A, STAT5B, STEAP1,
STEAP2, STEAP4, STK11, STK36, STK38L, STON1, STRN4, STX16, STX17, SUB1, SUFU, SUGCT, SULF2, SULT4A1, SUSD2, SV2B, SVEP1, SVIL, SYDE1, SYNGAP1, SZRD1, TAB2, TAF1C, TAF4B, TANC2,
TANK, TAPBPL, TAX1BP3, TBC1D10A, TBC1D16, TBC1D2B, TBC1D9, TBC1D9B, TBCCD1, TBCD, TBCEL, TBX4, TCAF1, TCEANC2, TCN2, TCP11, TCTN1, TCTN3, TDG, TDO2, TEAD2, TECPR2, TELO2, TENM3, TESK1,
TEX2, TFAP2C, TFDP2, TFEB, TFPI, TG, TGFBR2, TGIF1, TGIF2, TGM2, THADA, THAP11, THBS2, THBS4, THEM4, THRB, THSD7A, THY1, TICAM1, TIGD2, TIMP2, TIPE3, TLE2, TLE3, TLN1,
TMBIM4, TMCC1, TMED5, TMED8, TMEM109, TMEM123, TMEM143, TMEM161A, TMEM165, TMEM175, TMEM176A, TMEM176B, TMEM204, TMEM205, TMEM229B, TMEM259, TMEM35B, TMEM45A, TMEM63A, TMEM67, TMEM9, TMT1A, TMTC1, TMTC4, TNF,
TNFAIP2, TNFAIP6, TNFAIP8, TNFRSF10B, TNFRSF10C, TNFRSF14, TNFRSF1B, TNFRSF21, TNFSF15, TNRC18, TNS1, TNS3, TP53AIP1, TP53I11, TPST1, TPST2, TPT1, TRAF1, TRAF3IP2, TRAF7, TRANK1, TRAPPC12, TRIAP1, TRIL, TRIM22,
TRIM35, TRIM44, TRIM47, TRIM56, TRIM65, TRIM67, TRIM8, TRIP10, TRIQK, TRNP1, TRPM4, TRPS1, TRPV1, TSHZ2, TSHZ3, TSKU, TSPAN11, TSPAN9, TTBK2, TTC17, TTC21B, TTC23, TTC39B, TTLL6, TUBGCP6,
TUT7, TWIST2, TWSG1, TXNIP, UBA7, UBAP1, UBE2H, UBE2L6, UBE2QL1, UBL4B, UBTD1, UBXN2A, UCN2, UGP2, UHRF2, USP18, USP43, USP49, USP53, UST, UTP23, UVRAG, VAMP4, VAV3, VCAM1,
VDR, VGLL4, VHL, VPS13D, VPS37C, VSTM4, VWCE, WASF1, WASF3, WBP1L, WDFY1, WDR31, WDR35, WDR59, WFS1, WHAMM, WIPI1, WNT10A, WSB1, WSCD1, WTAP, WTIP, WWC3, XAF1, XG,
XPC, XPNPEP2, XPR1, XXYLT1, YAP1, YBX3, YJU2B, YPEL2, YY1, ZBED1, ZBTB16, ZBTB38, ZBTB43, ZBTB47, ZBTB48, ZC3H11A, ZC3H12A, ZDHHC1, ZDHHC9, ZEB2, ZFAND3, ZFAND4, ZFP2, ZFP36L2, ZHX3,
ZMAT3, ZMAT5, ZMIZ2, ZMYND8, ZNF219, ZNF22, ZNF25, ZNF267, ZNF282, ZNF354B, ZNF358, ZNF362, ZNF367, ZNF385A, ZNF395, ZNF404, ZNF423, ZNF428, ZNF444, ZNF462, ZNF496, ZNF503, ZNF550, ZNF598, ZNF608,
ZNF609, ZNF648, ZNF660, ZNF672, ZNF692, ZNF697, ZNF704, ZNF768, ZNF800, ZNF843, ZNF853, ZRANB1, ZSCAN21, ZXDC

Down-regulated or lower (1755):
AAAS, AACS, AAK1, AAMP, AARS1, ABCA3, ABCB1, ABCB4, ABCC10, ABCG2, ABHD10, ABHD12, ABLIM1, ABRACL, ACACA, ACBD3, ACLY, ACSL3, ACSS2, ACTR1B, ACTR2, ACTR3, ADAM10, ADAM19, ADAM9,
ADAMTS6, ADAMTSL1, ADCY7, ADGRG1, ADGRG6, ADI1, ADIRF, ADISSP, ADM2, ADNP2, ADRA1D, ADRM1, AGMAT, AGO1, AHNAK2, AHRR, AJUBA, AK1, AK5, AKAP6, AKAP9, AKIRIN2, AKNA, AKR1B10, AKT1S1

Gene set: GSE184892 7 V 3 TREHALOSE HUMAN
Study: GSE184892
